Chlorobenzene
Homo sapiens, Enrichr library LINCS L1000 Chem Pert Consensus Sigs

Set type: genes differentially expressed after treatment with a drug or compound
Resource: https://maayanlab.cloud/sigcom-lincs/#/Download

Up-regulated or higher (250):
SLC16A6, SPINK1, BAG1, ID4, EMP1, STAP1, ITGA8, LUM, IFI16, NRIP3, TBC1D9, HMGN5, TNS1, KRT6A, GPX3, PRR15L, LAMB1, HLA-DPB1, HOXA10, PPP1R1A, HEATR1, HPGD, PFKL, SULT1C2, SSBP2,
FBLN1, GPRC5A, NNMT, DNTT, DCN, EIF1AY, TMEM158, CLDN4, WASF1, GAS1, P2RX4, ST6GALNAC2, ICAM2, ACTB, COL14A1, SASH3, CAPG, TBC1D16, CRIP1, NUDT3, NUDT11, KLHDC3, SUPV3L1, FXYD2, FAM216A,
ADGRG2, KANK2, CTSZ, HLA-DMB, DAPK1, LAMA5, HMGB2, PRUNE1, KCNK1, SIK1, HSD17B6, DEPTOR, ABCC5, TYR, CYB5R1, OLFM1, THBS1, PLXNB2, CPM, MGP, SDC1, DEPP1, EDNRA, SERPING1, RAB3B,
MFAP2, RGS13, TMSB15A, HDDC2, F2RL1, MAP4K4, CILP, AGR2, RCAN2, CA12, ADH1B, PTPN13, KDM5D, ACP5, DUSP5, CTSO, ELN, GRB14, SFRP4, TFPI, MFAP5, CD59, SLC26A2, MITF, PHACTR1,
DES, ADA, PLA1A, CYBA, DFFB, ITGB1BP1, BACH2, SEMA3C, CDCA4, TAGLN, THBS4, OXCT1, AHNAK2, DUSP1, ELK3, SORBS1, ARPC1A, SLC3A1, BTBD3, NUDT9, ADAM28, TSPAN1, PLP1, AGTR1, MCUB,
NUSAP1, COX16, CLIC5, GSTO1, ALDH5A1, ITPR3, CRISPLD2, TGFB3, PGC, MLPH, LTA4H, CUX2, ERG, RRM2, HLA-DQB1, TRIB2, MFGE8, BNC2, MOXD1, EREG, PCLAF, CCN2, FGFR4, MAP3K8, SLIT2,
EFEMP1, KHDRBS3, CASP7, HLA-DMA, TMEM176B, TSPAN4, TSPAN8, CFH, NOTCH1, MBP, KRT19, BSG, TNNC1, CDH19, HLA-DPA1, DOCK4, RAB20, TNFSF10, NEFH, LXN, GUCY1A1, GPER1, CDK19, MECOM, TNS3,
GLIPR1, THAP11, TGM2, LPL, MALL, MET, IRF1, PDE8B, NUPR1, C3, STOM, CD81, COLEC12, IQGAP2, FBP1, HABP2, CYP2E1, ALG6, ASPN, DLGAP5, GC, NPR3, GFPT2, CD52, MSN,
LTBP1, GULP1, NID2, FKBP11, IGLL1, ANOS1, COL4A1, MT1E, CDC20, MFNG, COL5A1, ABCC4, HTR2B, VAMP8, LTF, AEBP1, CYP1B1, MFHAS1, SNAPC1, BLNK, PAX8, EFNA1, GPX1, RBM47, COMP,
ST6GAL1, FOLR1, ZNF589, CDH1, WDTC1, ZNF106, CACNA1A, POSTN, NR2F1, CPA3, SELENBP1, NPY1R, MN1, LEF1, RNF19B, GIMAP4, GALNT7, LRRC17, BGN, RMND1, MMP11, TXNDC9, DPYD, RAI14, CCNB1

Down-regulated or lower (243):
ABLIM1, ADD3, ADGRA3, AKAP8, AKR1B10, AKR1C1, AKR1C2, AKR1C3, ANXA3, APBB2, ASCL1, ASPH, ATOX1, AZU1, BID, CALML3, CALML5, CAP1, CCDC86, CCNF, CD200, CD40, CD46, CD8A, CDC25B,
CEACAM5, CEBPB, CEBPG, CHD7, CHD9, CHI3L1, CHN1, CIAO3, CLC, CLEC11A, CNIH4, COL15A1, COL9A3, CORO1A, CPE, CRABP2, CST7, CSTA, CTSG, CXCL13, CXCL6, CXCL8, CYP1A1, DCUN1D4, DEFA6,
DHRS2, DIPK1A, DKK1, DKK3, DLG5, DLK1, DSG1, DSP, EBLN2, EDN3, EEIG1, EIF5, ELANE, ELMO2, ELOC, ELP1, ENPP2, EPS8, ERGIC2, FABP6, FBXL12, FSCN1, G3BP1, G3BP2, GALNT3,
GALNT6, GGCT, GNG5, GOLGA8A, GOLGA8H, GOLT1B, GPI, GPX2, GRN, GSDMB, GSTT1, HEPH, HERC6, HMOX1, HSPA5, HSPE1, HSPH1, HYOU1, IARS2, IER5, IFI44, IFI44L, IFI6, IFIT1, IFNGR1,
IFRD1, INAVA, INSM1, INSR, ISG15, ITFG1, ITGAV, ITK, JMJD6, KBTBD11, KLK10, KLK5, KLK7, KLK8, KRT14, KRT81, KYNU, LAPTM4B, LIMCH1, LMO2, LONP2, LRRC59, LSM5, LSS, LYZ,
MANBA, MAP2, MARCKS, METTL17, MFSD1, MINK1, MMP3, MNDA, MPO, MS4A3, MSL1, MSMO1, MSRB1, MX1, MX2, MXRA7, MYCL, NELL2, NFATC4, NOD2, NQO1, NUP85, OLFM4, OSER1, OXA1L,
OXTR, PADI2, PDGFD, PDLIM4, PDZK1IP1, PEBP1, PGAM1, PGLYRP1, PIGG, PITPNC1, PLAAT3, PPP2R5E, PRG2, PRKAR1A, PROM1, PRTN3, RAB2A, RAB5IF, RABGGTB, RAD23B, RARRES1, RASSF2, RCN2, REG1A, REG1B,
REG3A, REPIN1, RETN, RNASE2, RNASE3, RNF11, ROBO1, RPIA, RPL10, RPP40, RRS1, RYK, S100A9, S100P, SCML1, SDF2L1, SEC61G, SERPINA1, SLC12A2, SLC39A14, SMYD2, SNX11, SPATA20, SPINK4, SPP1,
SPTSSA, SQLE, SSR4, STAR, STC1, STUB1, SYBU, SYT1, TAF1D, TARBP1, TBC1D4, TBX3, TCF7, TCN1, TCTN1, TENT5A, TESC, TFAP2C, TFF1, TFF3, TFPI2, TGFBR3, TIAM1, TLE4, TMEM14A,
TMEM165, TNFRSF10B, TNFRSF21, TOX3, TXN, TXNL4B, UCHL1, UGDH, VAMP3, VCPKMT, VEGFA, VPS8, WIPI1, XCL1, YWHAZ, ZNF652, ZNF91, ZYX
